Set: SBI-0640756_NCI-H2030
Species: Homo sapiens
Database: Harmonizome dataset Tahoe Therapeutics Tahoe 100M Perturbation Atlas
Description: SBI-0640756 perturbation in NCI-H2030 cell line (Tahoe Therapeutics)
Set type: drug perturbation
Association: gene-drug perturbation associations by differential expression of gene following drug perturbation
Measurement: gene expression by RNA-seq

Increased expression (100):
- AKAP12 (A-kinase anchoring protein 12)
- HSP90AB1 (heat shock protein 90 alpha family class B member 1)
- RPS27A (ribosomal protein S27a)
- RPL4 (ribosomal protein L4)
- TPM3 (tropomyosin 3)
- PM20D1 (peptidase M20 domain containing 1)
- VIM (vimentin)
- GBE1 (1,4-alpha-glucan branching enzyme 1)
- SAMD4A (sterile alpha motif domain containing 4A)
- STC1 (stanniocalcin 1)
- SMOC1 (SPARC related modular calcium binding 1)
- BRD2 (bromodomain containing 2)
- RPS3 (ribosomal protein S3)
- TFPI (tissue factor pathway inhibitor)
- HLA-B (major histocompatibility complex, class I, B)
- FAM107B (family with sequence similarity 107 member B)
- TM4SF1 (transmembrane 4 L six family member 1)
- TLN1 (talin 1)
- SPTBN1 (spectrin beta, non-erythrocytic 1)
- CALM1 (calmodulin 1)
- ENO1 (enolase 1)
- HLA-A (major histocompatibility complex, class I, A)
- RPL37A (ribosomal protein L37a)
- EEF2 (eukaryotic translation elongation factor 2)
- RPS12 (ribosomal protein S12)
- PRRC2C (proline rich coiled-coil 2C)
- KTN1 (kinectin 1)
- RABGEF1 (RAB guanine nucleotide exchange factor 1)
- RPS17 (ribosomal protein S17)
- PKM (pyruvate kinase M1/2)
- NR4A2 (nuclear receptor subfamily 4 group A member 2)
- GOLGA4 (golgin A4)
- DHRS7 (dehydrogenase/reductase 7)
- SRRM2 (serine/arginine repetitive matrix 2)
- ERRFI1 (ERBB receptor feedback inhibitor 1)
- ACTR2 (actin related protein 2)
- DOCK5 (dedicator of cytokinesis 5)
- IGFBP3 (insulin like growth factor binding protein 3)
- UBC (ubiquitin C)
- APLP2 (amyloid beta precursor like protein 2)
- EIF5B (eukaryotic translation initiation factor 5B)
- DYNC1H1 (dynein cytoplasmic 1 heavy chain 1)
- ZSWIM6 (zinc finger SWIM-type containing 6)
- PPP1R15A (protein phosphatase 1 regulatory subunit 15A)
- MYH9 (myosin heavy chain 9)
- EIF2S2 (eukaryotic translation initiation factor 2 subunit beta)
- EPAS1 (endothelial PAS domain protein 1)
- HGS (hepatocyte growth factor-regulated tyrosine kinase substrate)
- GDI2 (GDP dissociation inhibitor 2)
- HNRNPH1 (heterogeneous nuclear ribonucleoprotein H1)
- ATXN1 (ataxin 1)
- GOLGB1 (golgin B1)
- ATF4 (activating transcription factor 4)
- LOC102724023 (glutamine amidotransferase class 1 domain containing 3B)
- GPATCH2L (G-patch domain containing 2 like)
- PFKFB3 (6-phosphofructo-2-kinase/fructose-2,6-biphosphatase 3)
- EGR1 (early growth response 1)
- BIRC6 (baculoviral IAP repeat containing 6)
- INTS6 (integrator complex subunit 6)
- ANGPTL4 (angiopoietin like 4)
- RPS8 (ribosomal protein S8)
- STAT3 (signal transducer and activator of transcription 3)
- NDRG1 (N-myc downstream regulated 1)
- DSE (dermatan sulfate epimerase)
- ELL2 (elongation factor for RNA polymerase II 2)
- EIF3A (eukaryotic translation initiation factor 3 subunit A)
- NEDD4 (NEDD4 E3 ubiquitin protein ligase)
- NFE2L1 (NFE2 like bZIP transcription factor 1)
- MYO1E (myosin IE)
- ACTN1 (actinin alpha 1)
- DNAJC5 (DnaJ heat shock protein family (Hsp40) member C5)
- KIF5B (kinesin family member 5B)
- CTNND1 (catenin delta 1)
- RPL31 (ribosomal protein L31)
- BMP6 (bone morphogenetic protein 6)
- P4HB (prolyl 4-hydroxylase subunit beta)
- ABTB2 (ankyrin repeat and BTB domain containing 2)
- HLA-E (major histocompatibility complex, class I, E)
- MCFD2 (multiple coagulation factor deficiency 2, ER cargo receptor complex subunit)
- S100A11 (S100 calcium binding protein A11)
- GIGYF2 (GRB10 interacting GYF protein 2)
- GFPT1 (glutamine--fructose-6-phosphate transaminase 1)
- TPI1 (triosephosphate isomerase 1)
- STC2 (stanniocalcin 2)
- SRP54 (signal recognition particle 54)
- LAMA5 (laminin subunit alpha 5)
- ABCF1 (ATP binding cassette subfamily F member 1)
- RPS18 (ribosomal protein S18)
- DGKD (diacylglycerol kinase delta)
- TMF1 (TATA element modulatory factor 1)
- TTC3 (tetratricopeptide repeat domain 3)
- RCOR1 (REST corepressor 1)
- PLAUR (plasminogen activator, urokinase receptor)
- SUPT6H (SPT6 homolog, histone chaperone and transcription elongation factor)
- TJP1 (tight junction protein 1)
- CAP1 (cyclase associated actin cytoskeleton regulatory protein 1)
- ANKRD11 (ankyrin repeat domain 11)
- DSPP (dentin sialophosphoprotein)
- CHD4 (chromodomain helicase DNA binding protein 4)
- NFE2L2 (NFE2 like bZIP transcription factor 2)

Decreased expression (100):
GAPDH, ROBO2, FTL, TFPI2, TMSB10, HSPA5, TXNRD1, ACTG1, PTK2, RPS21, RPS4Y1, MKLN1, TPD52, USP3, RAD21, FTH1, ZFAND3, THSD4, POTEF, FGB, YWHAZ, CYRIB, RHOA, RPL8, S100A10,
PPP2R2A, PDE4D, PABPC1, CAVIN1, RPL19, TPT1, IGF2, GRAMD1B, SLC38A1, RTN4, WDR43, S100A6, CSGALNACT1, SLC2A3, RPLP0, DENND4A, NQO1, CXCL8, RPL7, TMEM123, CYP1B1, ERBIN, GPRC5A, HSP90AA1, PARD3,
RPLP1, NEGR1, RHEB, UTRN, BHLHE40, ECT2, KLF6, LGALS1, FAM168A, RPS25, ZNF292, OSBPL9, YBX3, NAMPT, MRTFA, S100A9, TFG, CITED2, RPS15, TBL1XR1, HDAC9, CHN1, PFN1, HNRNPU, BMPR1B,
ERO1A, RNF145, NEDD4L, FNDC3B, EIF3E, RAB1A, KMT2E, SERF2, CTNNB1, ANXA2, FNBP1L, MORF4L1, YBX1, AK1, MBNL1, BABAM2, PSMC6, TUBB, MAP4K5, RPL32, MYL12B, PLOD2, BIRC2, GNAS, EFNA5
